Gene set: BRD-K42918627_GSK-2126458_HEPG2_24_h_0.04_um
Species: Homo sapiens
Database: Harmonizome dataset LINCS L1000 CMAP Signatures of Differentially Expressed Genes for Small Molecules
Set type: small molecule perturbation
Association: gene-small molecule associations by differential expression of gene following small molecule perturbation
Measurement: gene expression by L1000 assay

Increased expression (36):
- 1060P11.3
- ADAMTS5 (ADAM metallopeptidase with thrombospondin type 1 motif 5)
- ALDH1A2 (aldehyde dehydrogenase 1 family member A2)
- BDH1 (3-hydroxybutyrate dehydrogenase 1)
- C5 (complement C5)
- C9 (complement C9)
- CCND1 (cyclin D1)
- CP (ceruloplasmin)
- CPS1 (carbamoyl-phosphate synthase 1)
- ERBB3 (erb-b2 receptor tyrosine kinase 3)
- FGA (fibrinogen alpha chain)
- FGB (fibrinogen beta chain)
- FGL1 (fibrinogen like 1)
- FST (follistatin)
- GPX2 (glutathione peroxidase 2)
- GPX3 (glutathione peroxidase 3)
- GSTZ1 (glutathione S-transferase zeta 1)
- HAL (histidine ammonia-lyase)
- HPRT1 (hypoxanthine phosphoribosyltransferase 1)
- HSD17B11 (hydroxysteroid 17-beta dehydrogenase 11)
- IFITM1 (interferon induced transmembrane protein 1)
- IGFBP1 (insulin like growth factor binding protein 1)
- LGALS8 (galectin 8)
- MUC5B (mucin 5B, oligomeric mucus/gel-forming)
- OXTR (oxytocin receptor)
- PAX8 (paired box 8)
- PKP4 (plakophilin 4)
- PLPP3 (phospholipid phosphatase 3)
- PRAME (PRAME nuclear receptor transcriptional regulator)
- PTGS1 (prostaglandin-endoperoxide synthase 1)
- RBP4 (retinol binding protein 4)
- RNASET2 (ribonuclease T2)
- SLC2A10 (solute carrier family 2 member 10)
- SST (somatostatin)
- TCF4 (transcription factor 4)
- TNS3 (tensin 3)

Decreased expression (38):
- AREG (amphiregulin)
- CDK4 (cyclin dependent kinase 4)
- CKS2 (CDC28 protein kinase regulatory subunit 2)
- CRYBG1 (crystallin beta-gamma domain containing 1)
- CSTA (cystatin A)
- DCN (decorin)
- DDIT4 (DNA damage inducible transcript 4)
- EZH2 (enhancer of zeste 2 polycomb repressive complex 2 subunit)
- FEN1 (flap structure-specific endonuclease 1)
- GJA1 (gap junction protein alpha 1)
- GLIPR1 (GLI pathogenesis related 1)
- H2AX (H2A.X variant histone)
- HLA-DQB1 (major histocompatibility complex, class II, DQ beta 1)
- HSPB8 (heat shock protein family B (small) member 8)
- IFI44 (interferon induced protein 44)
- IGHM (immunoglobulin heavy constant mu)
- IGL (immunoglobulin lambda locus)
- IGLJ3 (immunoglobulin lambda joining 3)
- IGLV3-19 (immunoglobulin lambda variable 3-19)
- IPO13 (importin 13)
- JCHAIN (joining chain of multimeric IgA and IgM)
- KYNU (kynureninase)
- LAMA3 (laminin subunit alpha 3)
- OLFM4 (olfactomedin 4)
- PALLD (palladin, cytoskeletal associated protein)
- PTPRK (protein tyrosine phosphatase receptor type K)
- RAD23B (RAD23 nucleotide excision repair protein B)
- RRM2 (ribonucleotide reductase regulatory subunit M2)
- RTN1 (reticulon 1)
- S100A8 (S100 calcium binding protein A8)
- SCD (stearoyl-CoA desaturase)
- SERPINE1 (serpin family E member 1)
- SPARC (secreted protein acidic and cysteine rich)
- TGFBI (transforming growth factor beta induced)
- THAP11 (THAP domain containing 11)
- TNC (tenascin C)
- WNT5A (Wnt family member 5A)
- ZWINT (ZW10 interacting kinetochore protein)
